Organism: Homo sapiens
Source: Harmonizome dataset LINCS L1000 CMAP Chemical Perturbation Consensus Signatures
Set type: small molecule perturbation
Association: gene-small molecule associations by differential expression of gene following small molecule perturbation
Measurement: gene expression by L1000 assay

Increased expression (200):
RNF138, RO60, PDS5B, RFX7, CLPX, SS18, PTPN12, TLK1, POLI, ELK4, MRPS14, VANGL1, PLEKHA2, SIM2, STK10, NEK3, SREK1, TTPA, NUBP1, LRRC49, THUMPD2, RIPPLY3, ZNF280D, ROCK2, ZNF43,
PIAS2, ZNF136, SRBD1, ADAMTS6, SNRPD1, LARP7, ATRX, IL12B, CBFB, MTPAP, GNAT2, FGF5, METTL3, SBSPON, USP34, BMPR1A, LAG3, CCDC170, IFT88, MYRIP, TNNI3K, HTR7P1, CAAP1, ABCE1, ZFP2,
IFT81, PRC1, PRR16, ORC2, SH3TC2, CPLANE1, RAD50, DYNC2I1, SLC6A3, CUL4A, SH2D4A, MAP4K5, NREP, CUL5, NUFIP1, SRSF3, AFF3, ZMYND11, MTMR2, IKZF2, AKR1C4, PTPRJ, CCDC68, VRK2, UBE2E3,
SLC25A15, UBIAD1, NSUN6, WNT16, SMAD4, METTL8, LRRC37A4P, SUPT20H, ROCK1, MYO10, NFIX, AIMP1, CHRNB3, ZNF614, SYNC, PTPN9, RBFA, IGFBP4, NTF3, CACNA2D1, P2RX7, PLEKHS1, PHACTR2, LY6G5C, ZNF236,
SERBP1, RYK, TRPM2, KPNA3, F9, TRA2A, ABCB11, MDM4, PTH2R, ZNF702P, MCM3AP-AS1, NCOA2, LECT2, WNT2B, ELAC1, TMEM147-AS1, PKD2L2, ZBED5, DCAF17, YAP1, TMEM185B, EXOSC8, XRCC5, ZFP37, SHLD2,
CAB39L, CAPRIN1, PAXIP1, KRT37, LPAL2, ANKRD49, PLAAT2, HHAT, REV1, SMYD2, AGBL2, ARHGAP24, EMSY, DRC8, MAN1A2, LHCGR, ZNF750, TBR1, OR5I1, ATF7, NUP160, ACSM5, CREBZF, SENP6, UPB1,
ICE2, DDX47, RPE65, PDCL, TCERG1, CFHR4, MACROH2A2, RBM26, GPD2, FAM76A, ZC3H4, CDC42SE1, RET, MTMR7, DYM, SLC20A2, PRDM9, MORF4L1, HSF2BP, JRKL, SFXN1, BMPR1B, WNT5B, PBOV1, STAG1,
IFT74, SCN8A, SRSF7, EIF2S1, ZSCAN9, CCNT2, STAM2, VPS54, RIN3, AVEN, MGAM, SORCS3, TMX1, PPP4R3A, KRR1, PSG5, CYP3A43, FCF1, TBL1XR1, FAM66D, THAP12, APIP, DPY19L2P2, ADAMTS20, TNPO1

Decreased expression (162):
RAP1GAP, KDM5A, DHCR24, TSEN34, FXR2, TNFSF13, NEU1, STIP1, DDIT4, ECHS1, BAMBI, MAST3, STXBP1, P4HA2, KATNB1, TSC22D3, CTSA, RAMP1, ZDHHC7, NDUFA3, MAOA, GPD1L, ST7, RND1, MBOAT7,
NFIL3, IDH1, ASAH1, MTCH1, CSF1, TST, APLP1, CSF2, ALDOC, CARMIL1, FAXDC2, BNIP3, CYTH1, DUSP8, CDKN1C, WIPI1, VKORC1, MCUB, CAT, SSR4, BCL10, PALM, NFKBIA, BACH2, NOSIP,
PMM1, FOXO4, GRB7, GPX4, DNAJC6, WIPF2, TPST1, SERF2, ATP6V0A1, SLC1A4, TNFAIP3, ENPP2, ADCK2, MKNK2, ANK1, SMPDL3B, MOSPD3, IL21R, CDK5, WIPI2, ERG28, COQ8A, PLAUR, HINFP, TECR,
FAM131A, ELMO1, STK17A, WBP2, CLCN3, CNNM4, EFNB2, ALG3, NAB2, NSG2, AIFM1, CA11, SVEP1, STX3, RRAS, PDZD7, FBXO46, PIM2, ARF1, NFKBIL1, CDK19, RGS2, ZC3H12A, RHAG, GOLPH3L,
ANAPC5, TIAM1, PLEKHB2, MLF2, CTNS, BAG3, GDAP1L1, GMPPA, PDPK1, NRGN, FUCA1, OSBP, LIN37, DHCR7, CDK2AP2, TNFSF9, PTPRH, HDAC1, ATG9A, TNXB, HECTD3, GNG7, FOXO3, PTN, KIFAP3,
JMJD6, TPCN1, CSF3, NRDC, HLA-G, ERP29, PRKCZ, LGALS8, FAM117A, KLHL24, PHYHIP, ERP44, PLTP, DHRS11, ATG2A, NDEL1, PIP4K2C, CHRDL1, ITPKC, FADS3, MED8, MTMR14, PTPRN, TIPARP, DPYSL4,
RTL8C, ZSWIM8, CBLB, DNAJB1, DNAJB2, PI4K2A, PDZK1IP1, ICAM4, TSPAN13, RABAC1, IFI30, ZNF473

Gene list: BRD-K04877446
